# 9hr iproniazid

Organism: Rattus norvegicus
Source: Enrichr library TG GATES 2020
Set type: genes differentially expressed in rat or human cells and tissues after a compound
Resource: https://toxico.nibiohn.go.jp/english/

Genes (121):
Ablim3 Ackr3 Ackr4 Acsm3 Acsm5 Ahctf1 Aldh1b1 Alox15 Anks4b Aqp8 Por Arhgap24 Arhgap42 Arhgef26 Atxn7l1 Baiap2l1 Bcar3 Bcl6 Btg2 Caprin2 Carhsp1 Ccn2 Ccnb2 Cdc50b Cgn
Chd1l Chmp4c Cldn25 Cnot6l Coq10b Coq8a Cpt1a Ctdspl Cux2 Cyp1a1 Dcaf13 Dnaaf9 Dusp1 Ech1 Edem1 Eepd1 Ell2 Eri2 Fam222a Fkbp5 Fmo2 Foxo1 Gadd45b Gldc Gpam
Gprc5c Gramd4 Grem2 Hmgcr Insig2 Irs2 Isg20 Kank1 L3hypdh Lama3 Lasp1 Ldaf1 Lgals1 Lims2 Lmnb1 LOC102554026 Lpin1 Ltc4s Mab21l3 Mef2c N4bp2l1 Ndufaf4 Nedd9 Nudt4 Nufip2
Oaf Onecut1 Pabpc1l2a Palmd Pfkfb1 Phlda3 Phldb2 Pkdcc Plk2 Pnkd Polg2 Polr3k Ppp1r14a Ppp1r15a Pptc7 Prlr Pxmp4 Qrich1 Ralgps2 Rapgef5 Raph1 Rcbtb2 Rnf125 Rtn4rl1 Rtp3
Sall1 Sdc4 Slc10a2 Slc13a4 Slc19a2 Slc25a32 Slc38a2 Spring1 Stard13 Tbl1xr1 Tent4a Thoc5 Tmcc3 Tnfaip8l1 Trmt61a Tsc22d1 Tsku Usp2 Vgll4 Xiap ZFP750
